Mapping Allelome Tissue-Specific Allelic GSE75957 14
Mus musculus, Enrichr library RNAseq Automatic GEO Signatures Mouse

Study: GSE75957
Set type: genes differentially expressed between conditions of a GEO RNA-seq study

Up-regulated or higher (250):
Ccdc88a, Gls, Ncf2, Birc3, Zfp398, Sp100, Zeb2, Traf5, Stag2, Creb5, C3, Bicd1, Rac2, Fermt3, Ets1, Tlr4, Kif21b, Ctss, Mindy2, Unc93b1, Gm21769, Inpp4b, Lmo2, Senp7, Zcchc7,
Ncapd2, Ptbp2, GM21897, Snn, Ptprc, Tnrc6b, Zfp945, Apbb1ip, Slc12a6, Gm14391, Man2b1, Zbtb20, Nckap1l, Dmxl1, Ablim1, Rnf130, Plek, Sik2, Pten, Itpr2, Rasgrp2, Akna, Mctp2, Rassf2, Gbp9,
Atp8a1, Cept1, Mtrnr2l7, Rabgap1l, Gm42718, Gbp3, Rpl22, Macf1, Ebf1, Serping1, Klhl6, Blnk, Tcf4, Ero1b, Lyn, Cd38, Atm, Ptpn22, Nfam1, Chd9, Cd55, Btg1, Ptprj, Bin1, Baz1a,
Sipa1, Lcp1, Clu, Sorl1, Hcls1, Hps3, Snx29, Cpa6, Klhl24, Itgb2, Arhgap45, Tbc1d2b, Ddhd1, Ikzf1, Itpr3, Fam111a, Ralgps2, Ankrd44, Dock10, Dapp1, Kbtbd11, Rpl35, Mdn1, S1pr1, Sla,
Dock2, Gm37515, Atrx, H2-Q4, Lbh, Atg16l2, Rpl31-ps8, Rpl37, B2m, 9930111J21Rik2, Syk, Vps13a, Cd79a, Arhgap25, Gm42927, Sbk1, Siglec1, Phf20l1, Pde3b, Cnp, Pgap1, Celf2, Rpl3-ps1, Cmah, Msn,
Gvin4, Lrrk2, Smoc2, Gimap6, Cyba, Akap13, Gm17131, Acp5, Nedd9, Rbl2, Aff3, Hvcn1, Lsp1, Mbnl1, Nf1, Ctsc, Ifi30, Slfn9, Ccdc88c, Dynlt1c, Tspan13, Phip, Strbp, Apobec3, Gvin-ps6,
Gm45038, Nfatc1, Hmcn1, Helz2, Nrros, Acss1, Malt1, Rapgef4, Kansl1l, Ptk2b, Lipa, Baz2b, Vps13d, B3gnt5, Setx, Zfp800, Nfkb1, Elmo1, Scd1, Mef2c, Cp, Itpr1, Gm42669, Foxp1, Coro1a,
Pcmtd1, Pde7a, Txndc16, Plekha2, Bank1, Plxnc1, Cop1, Cd84, Cd47, B4galnt1, Arhgap30, Ifngr1, Ppp1r16b, 4930523C07Rik, Cd37, Cd44, Ctso, Smap2, Synpo2, Kdm7a, Cr2, C4b, Itga4, Ighd, Ccdc107,
Ptpn6, Igfbp7, Gm17132, Flna, Rasa3, Cacna1e, Prkca, Il16, Cpsf6, Lyz2, Mrc1, Map3k1, Inpp5d, Ucp2, Serinc3, Tm6sf1, Swap70, Wdfy4, Ogfrl1, RP24-560O24.2, Cyth4, Tank, Rnf213, Birc6, Prkdc,
Pikfyve, Vcam1, Aldh2, Cd81, St8sia4, Adgre5, Samhd1, Dock11, H3f3a, Clca3a1, Cyld, Mpeg1, Sorbs2, Gsap, Kmt2e, Prps2, Ifi203, Dgka, Samd9l, Tmem131l, Pml, Ncf1, Nsmaf, Aff1, Lax1

Down-regulated or lower (250):
Uba6, P4hb, Maged1, Zfp655, Plekha7, Ppp2r3a, Fkbp1a, Uaca, Pxn, Septin9, Atp6v0c, Ctnna1, Tuba1a, Slc35f5, mt-Cytb, Sec14l1, Niban2, Lzts2, Ywhag, Lasp1, Ddr1, Slc6a8, Nectin2, Podxl, Appbp2,
Gm2a, Mtus1, Eif1a, Tnfaip1, Zfp568, Fbxo21, Rybp, Gaa, Sdc1, App, Krt7, Jade3, Obsl1, Pdlim1, Adgrf5, Cdc42bpb, Arhgef5, Ddb1, Epas1, Cul4b, Ube2h, Itga3, Peg10, Klhl13, Slc13a4,
Lrrc59, Cdh3, Rbms2, Map4k4, Ctdspl, Amotl2, Erlin2, Peg3, Rbms1, Anxa4, Prkci, Tmem150a, Gnb1, Aco1, Arid3a, Gm28661, Lima1, Mgat4b, Kazn, Mprip, Mbnl3, Rad23b, Atp1a1, Phf13, Slc45a4,
Tbrg1, Cmtm4, Spint2, Dock9, Igf2r, Ywhae, Tdrp, Pip5k1a, Afap1l2, Ttc7b, Gng12, Amot, Jup, Wwtr1, Tacc2, Actn4, Kank1, C2cd2, Morf4l2, Bsg, mt-Nd5, Cdk16, Clip2, Nid2, Fbxw8,
Fam120a, Plagl1, Serpinb9b, Yap1, Tmem37, Plpp3, Las1l, Anxa5, Col4a1, Cald1, Lgals1, Cdh5, Myo1b, Ap2a2, Adgrl2, Mme, Slc2a1, Exoc3l4, Csnk1e, Flnb, Gna11, Brd3, Maged2, Hadh, Cd9,
Dlg5, Arf2, Src, Smtn, Tjp1, Slc7a1, Crip2, Poldip3, Gata2, Anxa11, Pcbp1, Ankrd33b, Gm13394, Plekhh1, Stk40, Mdh2, Arhgap23, Creb3, Afap1, Rflnb, Sfmbt2, Hmgn2, Cd164, Llgl2, Rxra,
Pomgnt1, Bbx, Cul7, Srp68, Cpd, Plin2, Slc38a1, Akt1, Serpine2, Cttn, Glmp, Ero1a, Rtn3, Dag1, Nid1, Pex5, Vat1, Lepr, Zfand2a, Slc16a3, Etl4, Myo18a, Cnn3, Fscn1, Col4a2,
Zim1, Arhgef6, Ripor1, Grb10, Tpcn1, 2900026A02Rik, Krt8, Nckap1, Zbtb10, Mfn1, Pakap, Pip4k2c, Slc30a4, Atp11a, Gprc5c, Zwint, Dsg2, Parm1, Itga5, Septin8, Vdac1, Marcksl1, Slc7a5, Anxa2, Dlgap4,
Phlpp2, Arhgap31, Fkbp9, Hsd17b4, Lgalsl, Slc39a14, Tagln2, Aplp2, Atxn10, Rbbp7, Fbxl19, Sin3b, Unc5b, Wwc2, Vcl, Cyb5r3, Lgals3, Cdh1, Mtmr4, Pard3, Arhgap10, Fn1, Tgm2, Mest, Lama5,
Ctnnb1, Lamb1, Alpl, Ube2o, Tpi1, Myadm, Jade1, Ctr9, Krt18, Slc4a2, Gm11410, Kif1c, Apobr, Kit, Ndrg1, Sparc, Basp1, Lamc1, Tspan9, Stard8, Lamb2, Ube2z, Tinagl1, Adgrg6, Ets2
